Organism: Homo sapiens
Source: Enrichr library LINCS L1000 Chem Pert
Set type: genes differentially expressed after treatment with a drug or compound
Resource: https://clue.io/

Up-regulated or higher (133):
AAGAB, ABI2, ADAM28, ADCYAP1, ADH5, ADSL, AK2, AKR1B1, AKR1C1, AKR1C2, ALDH1L1, ALG12, AMDHD2, APEH, APOBR, APOE, ARHGAP26, ARHGAP35, ASMT, ASMTL, ATF4, ATP11B, ATP2B1, ATP6V0C, ATXN1,
ATXN7L1, AZI2, BABAM2, BAHCC1, BCL10, BEND5, BLK, BLOC1S1, BUB1, C2CD5, C5, CA4, CACNB2, CALM1, CAPN6, CASKIN2, CASP10, CBLL1, CCDC106, CCDC144A, CCL17, CCL25, CCND1, CCR3, CCR6,
CCR9, CDC14A, CDHR1, CEBPD, CEP135, CEP76, CFH, CHRNA9, CHRNG, CLEC4A, CLN5, COPS7A, CRADD, CRIM1, CRTC3, CRY2, DAZAP2, DHX9, DICER1, DLEC1, DLGAP4, DNAH3, DNMT3L, DPM2, DRD1,
EDEM3, EFCAB11, EIF1AX, ELAVL1, ENTREP3, EPAS1, ERG, ERLIN1, ETV2, EZH1, FBXL12, FBXO11, FOXD2, FOXRED2, FSCN1, FUBP1, GAA, GINS2, GLP2R, GNAI3, GNL3L, GPR18, GRIK1, GRM4, GTSE1,
GYS1, HDAC6, HEMK1, HESX1, HNF4G, HOMER2, HSD17B11, INTS3, JPT2, KIF5C, KLF3-AS1, L1CAM, MAIP1, MNAT1, MPIG6B, NOSIP, NPRL3, NVL, PKP3, PPARG, PRKAG2, PROS1, PTK2B, PUDP, RETREG2,
RRAGA, SHC1, SMARCA4, SPDEF, TRIM13, TSPAN3, UBQLN2, VWA7

Down-regulated or lower (66):
GPX7, CNOT4, COX5B, FOLH1, CHD9, DNPH1, IKBKE, TRAM2, FAM120A, ZMYM2, ATP6V1C1, H2AC4, COPS8, LDAH, NOX4, USP7, HLA-DMA, BMP1, ATP5MJ, LPGAT1, DPP6, GUCY1A2, COPZ1, GAS7, SMNDC1,
GRAMD4, TBX19, EED, IKBKB, TPSB2, GM2A, CDC5L, ZSCAN18, ZSCAN32, KNOP1, NRAS, GP9, B4GALT7, IL1R1, CCNC, AMH, ADGRE3, ITPR2, ANKLE2, DDO, ANKHD1, ARL1, GP1BA, COPS7B, DPY19L2P2,
CAPRIN2, KYAT3, BZW1, ZSCAN2, CHRNA4, CDC16, LMX1B, NENF, OR10J1, ARIH2, LINC01565, H2AC6, CDHR5, CABIN1, DTNA, TIMM9

Gene list: CPC009 PC3 24H-lovastatin-10.0
